Organism: Homo sapiens
Source: Harmonizome dataset Carcinogenome Chemical Perturbation Carcinogenicity Signatures
Set type: small molecule perturbation
Association: gene-small molecule perturbation associations by differential expression of gene following small molecule perturbation
Measurement: gene expression by L1000 assay

Increased expression (20):
UBQLN2 NOSIP MYLK CBR3 CHMP6 GNAI2 PPP1R13B LOC122526780 HDGFL3 TIAM1 CEMIP2 NUDT9 CDPF1 SFTPB GSTZ1 GPER1 ABHD4 ATP5F1A SPG21 TMEM243

Decreased expression (22):
- DNM1L (dynamin 1L)
- HMGCS1 (3-hydroxy-3-methylglutaryl-CoA synthase 1)
- TUBB6 (tubulin beta 6 class V)
- CCNB1 (cyclin B1)
- FBXL12 (F-box and leucine rich repeat protein 12)
- CDC20 (cell division cycle 20)
- RAI14 (retinoic acid induced 14)
- HYOU1 (hypoxia up-regulated 1)
- ELOVL1 (ELOVL fatty acid elongase 1)
- GJB5 (gap junction protein beta 5)
- FOXB1 (forkhead box B1)
- EDN1 (endothelin 1)
- SLC7A5 (solute carrier family 7 member 5)
- FIS1 (fission, mitochondrial 1)
- SLC10A2 (solute carrier family 10 member 2)
- HTRA1 (HtrA serine peptidase 1)
- COG7 (component of oligomeric golgi complex 7)
- NUP155 (nucleoporin 155)
- STEEP1 (STING1 ER exit protein 1)
- KIF26B (kinesin family member 26B)
- RNF167 (ring finger protein 167)
- YARS2 (tyrosyl-tRNA synthetase 2)

Gene list: CRCGN014_HEPG2_24H:P21
chlorphenamine 40.0 um perturbation at 24 h in HEPG2 (Carcinogenome)
